Organism: Mus musculus
Source: Enrichr library SysMyo Muscle Gene Sets
Set type: genes differentially expressed in disease samples or models against controls
Resource: http://sys-myo.rhcloud.com/

Up-regulated or higher (33):
- Cd52 (CD52 antigen)
- Shisa4 (shisa family member 4)
- Reck (reversion-inducing-cysteine-rich protein with kazal motifs)
- Herpud1 (homocysteine-inducible, endoplasmic reticulum stress-inducible, ubiquitin-like domain member 1)
- Ly6e (lymphocyte antigen 6 family member E)
- Hspa5 (heat shock protein family A (Hsp70) member 5)
- Xpr1 (xenotropic and polytropic retrovirus receptor 1)
- Tpbgl (trophoblast glycoprotein-like)
- Xbp1 (X-box binding protein 1)
- Lipo1 (lipase, member O1)
- Rps4l (ribosomal protein S4-like)
- Lman1 (lectin, mannose-binding, 1)
- Mthfd2 (methylenetetrahydrofolate dehydrogenase (NAD+ dependent), methenyltetrahydrofolate cyclohydrolase)
- Alpk3 (alpha-kinase 3)
- Bcat2 (branched chain aminotransferase 2, mitochondrial)
- Dnajc3 (DnaJ heat shock protein family (Hsp40) member C3)
- Manf (mesencephalic astrocyte-derived neurotrophic factor)
- Mndal (myeloid nuclear differentiation antigen like)
- Hjv (hemojuvelin BMP co-receptor)
- Uso1 (USO1 vesicle docking factor)
- Magt1 (magnesium transporter 1)
- Dbp (D site albumin promoter binding protein)
- Psat1 (phosphoserine aminotransferase 1)
- Spcs3 (signal peptidase complex subunit 3 homolog (S. cerevisiae))
- Sdf2l1 (stromal cell-derived factor 2-like 1)
- Hsp90b1 (heat shock protein 90, beta (Grp94), member 1)
- Itga7 (integrin alpha 7)
- H2bc21 (H2B clustered histone 21)
- Kdm4a (lysine (K)-specific demethylase 4A)
- Magohb (mago homolog B, exon junction complex core component)
- Dnajb9 (DnaJ heat shock protein family (Hsp40) member B9)
- Slc35b1 (solute carrier family 35, member B1)
- Pttg1 (pituitary tumor-transforming gene 1)

Gene set: MGS1253 Murine female age5w gastroc integrin alpha7 overexpression v WT GSE8313
Study: GSE8313
